Organism: Homo sapiens
Source: Enrichr library LINCS L1000 Chem Pert
Set type: genes differentially expressed after treatment with a drug or compound
Resource: https://clue.io/

Up-regulated or higher (46):
ABCA6, ACTL7A, ADARB1, ADH5, APEH, ASPN, ATXN2L, BCR, BLNK, CAPN10, CEP290, CEP76, CPD, EDA2R, EPS15, ERG28, ESR1, FGA, GJD2, HIP1R, HSPA1L, IDUA, IFNGR1, IL15, INVS,
IQGAP1, ITGB3, KDM4C, NPAS2, NPEPL1, PLCE1, PPP2R5D, PROS1, REEP4, RNF34, RPA1, RREB1, SCYL3, SMC1A, SMNDC1, SOX11, TRIM13, TRPM3, WNT7A, WSB2, XK

Down-regulated or lower (18):
ARMH3 CBX8 CD84 FBN1 FBRS FLT1 HADHA HEBP1 HLF HLTF JMJD6 NET1 PHGDH RNMT SPP1 TFDP1 TMEM109 WDR83OS

Gene list: CPC012 MCF7 24H-BRD-A17718497-10.0
